Organism: Homo sapiens
Source: CM4AI KOLF21J CRISPRi Gene Perturbation Atlas, Harmonizome

Up-regulated genes (283):
ACKR3, ACOT1, ACOT12, ACP4, ADAM7, ADGRG3, ADH6, ADRA1B, AKAP14, APOA1, APOBEC3H, AQP4, ARAP3, ARF1, ARHGDIB, ARHGEF38, ASCL2, ASIC3, ATF7IP, AXDND1, B4GALNT1, BANP, BDKRB2, BGN, BRSK2,
BTC, C1orf105, C1orf146, C1R, C4BPA, C5, C6orf58, C9orf43, CAMTA1, CARD6, CATSPER4, CATSPERT, CD177, CD19, CD70, CDH10, CEACAM20, CEL, CES5A, CFI, CHRNA9, CLEC20A, CLPSL2, CNIH2, COL8A2,
CPNE4, CREB3, CSTL1, CT55, CXCL2, CYP3A4, CYP4A22, CYS1, DARS1, DDN, DEPTOR, DIO1, DNAAF1, DNAJC13, DNAJC9, DOCK5, DOCK7, DPEP1, DSG4, DUSP10, EGFL6, EGFL8, EIF1AX, ENTPD8, ERAS,
ERVW-1, EXTL1, FAIM2, FAM228B, FAM90A26, FBXO40, FCER1G, FOXP3, FOXRED2, FOXS1, FRZB, FSBP, FSHR, GABBR2, GABRR1, GAL3ST2, GALNT16, GALR3, GC, GDNF, GH2, GHDC, GIPR, GMFG, GNAT3,
GNB3, GNG8, GOLGA8R, GOLGA8T, GPAT2, GPHA2, GPR183, GRB14, GRM6, GSG1, GTF2IRD1, HADH, HAL, HAS1, HBM, HBZ, HCRTR2, HES2, HES3, HGFAC, HHEX, HMX3, HPD, HRH1, HYAL3,
ICAM4, IGSF23, IL17C, IMPG2, INKA1, IRF5, ISM2, ITGAM, KCNA2, KCNE4, KIAA2012, KIF4B, KLK2, LAMB4, LAT, LGALS4, LGALS7B, LIN37, LRRC32, LRRC38, LRRN4, MAK16, MANSC4, MAS1, MGST1,
MISP, MLLT1, MORC1, MS4A6E, MSMP, MTMR11, MUSTN1, MYEOV, MYMK, MYOT, NAA10, NANOS3, NCMAP, NEDD4L, NKD2, NLRP1, NOTCH2NLB, NPIPB7, NPNT, NR4A2, NTN3, NXPH3, ODAPH, OPN1SW, OPTC,
OR10A2, OR5A1, OSTC, OSTN, OTP, PCBP2, PCDHGA2, PDE6C, PGA5, PGLYRP1, PHYHIPL, PLA2G10, PLEK2, PNMA8B, POU3F2, PPEF2, PPIE, PRAM1, PRKACA, PRRX1, PRSS50, PSAT1, PSG9, PSMD14, PSORS1C1,
PTGER1, PTK6, PTPRQ, RACK1, RASD1, RGS11, RRH, RUNDC3A, S100G, SAG, SARNP, SCN10A, SCN1B, SELENOS, SGCA, SHISA3, SHMT2, SIRPB2, SKA2, SLC10A6, SLC12A3, SLC16A8, SLC22A25, SLC26A1, SLC38A10,
SLC4A10, SLC4A9, SLC51B, SLC52A3, SLC6A1, SLC7A9, SLC9A2, SLITRK4, SMARCAL1, SNRNP40, SRL, SSR3, STAR, STKLD1, SYS1, TACSTD2, TALDO1, TBX15, TBX22, TCEAL1, TCF21, TEX11, TFIP11, TGIF1, TIGIT,
TIMD4, TLR5, TM6SF1, TMEM132D, TMEM225B, TMEM235, TMEM244, TOX2, TP53TG5, TRPV2, TTC19, TUBA3D, TUBB6, TWIST2, UBALD2, UBR2, UCN2, UFM1, UNC5CL, UPK2, USP36, VPREB3, WAS, WASHC3, ZCCHC12,
ZDHHC11B, ZMYND12, ZNF214, ZNF582, ZNF835, ZNF880, ZPLD1, ZSCAN22

Silenced gene: TXNDC11
